Organism: Homo sapiens
Source: CM4AI KOLF21J CRISPRi Gene Perturbation Atlas, Harmonizome

Up-regulated genes (206):
A3GALT2, ACKR5, ACOT1, ADAM18, ADAMTS1, AKR1C2, ANKRD1, ANKRD28, ANKRD29, APOA1, AQP1, AQP6, ASCL5, ASIC4, ATP6V0D2, B3GALNT1, B3GALT2, BCO1, BIN2, BIRC3, BRAT1, BSX, C12orf71, C2orf78, C3orf22,
CACNA1S, CADM4, CAMK2A, CCNB3, CCR3, CDH10, CDH15, CEACAM21, CELF3, CFAP47, CHTF8, CITED1, CLCA4, CLDN14, CLDN18, CLIC5, CLNK, CNP, COL17A1, COL4A1, COPRS, CORO6, CRB1, CRYGN, CRYGS,
CYP26A1, CYP4A22, DCAF4L1, DDX53, DDX54, DLK2, DLX3, DNASE1L2, DYNAP, DYNLRB2, EDN1, EMCN, ENTREP1, ERFE, F2RL2, FAM110D, FAM221B, FAM81B, FAM90A11, FGF21, FIGLA, FRK, FRMPD2, GADL1, GALNTL5,
GDPD3, GFRA1, GNB5, GOLGA8T, GPR61, GPT, GRIN3A, GRK5, HAS3, HS6ST1, HSD11B1, HTR3E, HTRA4, IHO1, IL17B, IL17REL, IMPG2, IRX4, ISLR2, ISM1, KCNA6, KCNE1, KCNN4, KCTD15, KNG1,
KRIT1, LCN2, LCNL1, LIX1, LOC122526780, LRG1, LRRC25, LRRC31, LRRC61, LTB4R2, MAGEA2B, MARCOL, MEPE, MMP10, MOS, MPL, MROH1, MSMO1, NAA11, NATD1, NCAPD2, NOTUM, NPPB, NPY2R, NRN1,
OGDH, OR10AG1, OR1L8, OR2AT4, OR56B2, ORM1, OTOP3, OVOL3, P2RY6, PCDHGA7, PCDHGB5, PCSK5, PDZRN4, PECAM1, PHF24, PHGR1, PIERCE1, PIWIL3, PLD6, PODN, PRDM12, PRDX1, PROZ, PTH2, PTPRG,
PUM3, RABL2A, RAD51AP2, RAET1E, RASL10A, REG1A, RERGL, RGL2, ROBO4, S100A2, SCO2, SEC14L3, SELPLG, SIK3, SLC11A1, SLC16A8, SLC28A1, SLC6A20, SLC7A13, SMIM38, SNN, SNRNP48, SNTN, SP6, SPDYE5,
SPEF1, SSB, STOML3, STX1A, SYN1, SYNGR4, TAPBPL, TBX20, TGM3, TGM4, THPO, TLR4, TMEM121, TMPRSS11A, TMPRSS15, TNFAIP3, TOPAZ1, TREH, TRIM7, TRPM8, TSPYL6, UNC119, UTS2, VIT, VPS13C,
WFDC11, WFDC13, XAF1, ZBTB16, ZNF396, ZNF404

Silenced gene: PCMTD1
